# CRCGN017_MCF10A.TP53.M_24H:H17

Organism: Homo sapiens
Source: Harmonizome dataset Carcinogenome Chemical Perturbation Carcinogenicity Signatures
Set type: small molecule perturbation
Association: gene-small molecule perturbation associations by differential expression of gene following small molecule perturbation
Measurement: gene expression by L1000 assay

caffeine 33.99 um perturbation at 24 h in MCF10A.TP53.M (Carcinogenome)

Increased expression (4):
- COMP (cartilage oligomeric matrix protein)
- TBX2 (T-box transcription factor 2)
- STAP2 (signal transducing adaptor family member 2)
- TIMM17B (translocase of inner mitochondrial membrane 17B)

Decreased expression (11):
STUB1, DHRS7, PSMB8, HMG20B, AKR7A2, G3BP1, SPAG7, HIF1A, SPSB3, ANTKMT, AKR7A3
